Set: LJP006 MDAMB231 24H-AZD-8055-0.37
Species: Homo sapiens
Database: Enrichr library LINCS L1000 Chem Pert
Set type: genes differentially expressed after treatment with a drug or compound
Resource: https://clue.io/

Up-regulated or higher (37):
MACF1, LDLR, TFPI2, SRPX, SQSTM1, HBP1, ID4, ASS1, MT1X, GPNMB, EGFR, GSTT1, ANXA4, KLHL24, RALGDS, ANGPT1, ICAM1, EIF1AY, ABCC3, CCNG2, KRT19, TNS3, ALDH7A1, ENC1, ALDH1A1,
SULT1C2, VGLL4, LGALS3, WDR45, GRN, IDS, KDM5D, DNAJB2, PAPSS2, MYC, DDX3Y, FOXO4

Down-regulated or lower (40):
- MYBL2 (MYB proto-oncogene like 2)
- AQP3 (aquaporin 3 (Gill blood group))
- MELK (maternal embryonic leucine zipper kinase)
- CCNA2 (cyclin A2)
- CDC25A (cell division cycle 25A)
- PTP4A1 (protein tyrosine phosphatase 4A1)
- HIGD1A (HIG1 hypoxia inducible domain family member 1A)
- COPS3 (COP9 signalosome subunit 3)
- KRT13 (keratin 13)
- ICMT (isoprenylcysteine carboxyl methyltransferase)
- HELLS (helicase, lymphoid specific)
- GINS1 (GINS complex subunit 1)
- ECM1 (extracellular matrix protein 1)
- MYCBP (MYC binding protein)
- MCM3 (minichromosome maintenance complex component 3)
- GINS2 (GINS complex subunit 2)
- SPP1 (secreted phosphoprotein 1)
- RAD23B (RAD23 nucleotide excision repair protein B)
- HAT1 (histone acetyltransferase 1)
- ATAD2 (ATPase family AAA domain containing 2)
- MAP7 (microtubule associated protein 7)
- PCNA (proliferating cell nuclear antigen)
- RFC2 (replication factor C subunit 2)
- DTL (denticleless E3 ubiquitin protein ligase adapter)
- DENND1B (DENN domain containing 1B)
- ELAVL1 (ELAV like RNA binding protein 1)
- GREM1 (gremlin 1, DAN family BMP antagonist)
- TRIM14 (tripartite motif containing 14)
- GAL (galanin and GMAP prepropeptide)
- H4C3 (H4 clustered histone 3)
- DNAJC9 (DnaJ heat shock protein family (Hsp40) member C9)
- ZWINT (ZW10 interacting kinetochore protein)
- RRM2 (ribonucleotide reductase regulatory subunit M2)
- ITGB1BP1 (integrin subunit beta 1 binding protein 1)
- SPRR3 (small proline rich protein 3)
- SMC1A (structural maintenance of chromosomes 1A)
- FEN1 (flap structure-specific endonuclease 1)
- CDC6 (cell division cycle 6)
- CENPU (centromere protein U)
- LTF (lactotransferrin)
